G2E3
Homo sapiens, CM4AI KOLF21J CRISPRi Gene Perturbation Atlas, Harmonizome

Up-regulated genes (215):
ACOT12, ACSBG2, ALAS2, ALLC, ANKK1, ARL5C, ARRDC2, AWAT2, BMP5, BRINP2, BRPF3, C1orf105, C1orf87, C4orf50, C8B, C8orf90, CAD, CALHM1, CC2D2B, CCDC154, CCDC87, CD34, CD93, CDC42EP5, CDHR4,
CEL, CFAP61, CFDP1, CHCHD2, CHRNA6, CLCN6, CLDN16, CLEC1B, COX6A2, COX7A1, CRTAM, CYSLTR1, DCAF12L2, DEFA6, DEFB107B, DKC1, EBF1, EBLN1, ECEL1, EGR2, ELAC2, ELAVL4, ENTPD3, ERVV-2, ETV7,
EXOC3L1, FBXO47, FCER2, FETUB, FGF6, FIBIN, FMOD, FNDC8, FNDC9, FUS, GABRD, GALNT15, GLI2, H2BC3, H4C14, HIGD2B, HMX3, HRCT1, HSPA1L, HTD2, HYAL3, IBSP, IL12A, INSR, ISCA2,
JSRP1, KAZALD1, KCNK3, KCP, KLHL33, KLRF1, KPNA7, LAMP5, LGALS3BP, LILRA6, LIX1, LOC128125816, LOXHD1, LRCH2, LRRC26, LRRK2, LTF, LY6L, MAGEB17, MAGED4, MAJIN, MAP1LC3C, MARVELD1, MCUB, MED23,
MFAP4, MILR1, MLANA, MPST, MRPL37, MSI1, MUC5B, NFE2, NMT2, NOAZFP, NOX1, NPC1L1, NRSN1, NXPH3, PCDHAC2, PCDHB4, PCDHGA9, PCDHGC3, PDC, PIK3CA, PIWIL3, PLCD4, PLEK2, PLEKHG2, PNMA5,
POMC, PON1, POP5, PPFIA4, PPRC1, PRDM13, PRR29, PRSS51, PTGFRN, PYDC1, R3HDML, RAG2, RALGAPB, RAMP3, RAP1A, RAP1GAP, RASGRF1, RASSF6, RBP4, RGPD1, RHOXF2, RNASEK, RNF128, RNF214, ROM1,
RPF2, RPL35, RPRM, SCML4, SCRT2, SELL, SEPTIN10, SGPP2, SHMT1, SIRPG, SIX3, SLC10A5, SLC12A3, SLC13A5, SLC16A11, SLC22A16, SLC39A4, SLC5A7, SLC6A17, SLCO3A1, SMIM39, SMIM45, SNX20, SOST, SP140,
SPATS1, SPINK1, SPMAP1, SPX, SST, STYXL2, SUGT1, SYCP2, TEX101, TEX48, TEX52, TKTL1, TLDC2, TLE6, TMEM208, TMEM209, TOMM20L, TP53TG5, TPD52L2, TRPM8, TYR, UBE4A, UBXN10, UMODL1, USP26,
VAX2, VEGFD, VSTM1, XPNPEP2, YPEL4, ZBBX, ZBTB32, ZC2HC1B, ZC3H11D, ZCCHC12, ZNF621, ZNF780B, ZNF804B, ZNF93, ZSWIM2
